Organism: Homo sapiens
Source: KEA3, kinase perturbations GEO library
Content: genes that change after a single kinase is perturbed (GEO study)

Genes (256):
NAGK, SERPINB3, MMP28, DNAJB14, AMOTL2, SLC35D2, S100A9, CCND1, CORO1A, UBIAD1, SLC6A14, TM7SF2, PCYOX1L, SERPINB13, CA2, PSCA, MOSPD1, CYP4B1, KRT10, KRT13, HSPB1, SLC16A5, BOLA2, LGALS3, CHMP2A,
H2BC9, SULT2B1, NADSYN1, HSD11B2, ATOX1, NECAB3, ELOVL1, ALDH1A3, CKMT1A, H2BC21, G6PD, DLX2, CLDN7, KLK7, TSPAN31, CD36, FERMT2, DNAJC15, MRS2, HOPX, LCN2, CRIP2, DSG3, ZNF365, LYPD3,
MRPS17, IFI44L, ISG15, PPP3CB, SCEL, RHOF, DNAJC12, SPRR1A, WDR73, ABCA5, HOXA9, SORL1, CD24, H2AC25, MUC1, H1-2, C2CD2, CLEC7A, DUSP6, SAA2, POLR2G, TFRC, H2BC12, STK39, ALDH3A1,
SCO2, PAK6, ATP6V1B1, SPRR1B, HPSE, STX12, NQO1, MAPK6, PUDP, H4C11, RIT1, ABCA12, SULT1E1, HPGD, GPX4, CALML5, TVP23B, EXOSC4, KIF13B, COQ10B, KRT23, CYP1B1, GDPD3, BORCS8, CLIC3,
UNC93B1, S100P, AMIGO2, TMEM126B, METRN, PPARG, CCN2, MFSD1, AKAP12, HACD2, IFI6, ZNF750, AGR2, FOXA1, HBEGF, ZMAT3, HPS5, CLDN4, NCF2, BBOX1, DUSP4, SOWAHC, ID2, EPHA2, H4C12,
ITGB6, ASS1, C3, BAG1, GPR137B, ARL5A, AP1M2, IVL, CACNA2D3, HOXA1, COA4, TIMM8B, FXYD3, TACC2, PRKCD, TCEA2, H2BC5, HCAR3, RARRES1, CYP4F3, DDX49, RIPK4, BCAS2, BBLN, UGT1A4,
PPL, NEDD9, PSMB10, PPIP5K2, ACTR3B, SLC29A3, BLNK, SLC39A4, OAS1, S100A7, GBA1LP, ITGB2, OR7E14P, GBP1, DEFB1, KRT16, EGR3, AKR1B10, IFI27, H2BC7, FUCA1, CD14, GPRC5A, IFITM2, TIMP2,
ADGRE2, GBP2, CTSD, AKR1C2, GPNMB, NARS2, ATP6V1G1, ABHD6, LIN7B, TP53I3, RABGGTB, SLC16A4, NT5C2, TUSC2, MMP7, DYNC2LI1, TMPRSS4, MGLL, TRIM31, PTS, S100A8, GCLM, SCNN1B, CAMK2G, ACYP2,
RHOD, BIRC3, SYNGR2, BHLHE41, SULT1B1, STAT4, NME5, SAA4, AQP3, PIR, BMP2, NEBL, STN1, SLC67A1, PRR15L, NUP58, WNT4, PNMA1, SELENOP, ELF3, INPP4B, MFSD6, PLAC8, LXN, SPTBN2,
PADI4, VILL, RAB25, H2AC6, ACOX3, P4HTM, TPM1, C6orf120, PLAAT4, ID3, H2AC19, UGT1A10, BDH2, GLUL, SPRR2B, PADI2, SLC25A20, IFITM1, ALDH3B1, UTP3, IDH1, RAPGEFL1, FOS, OLFML3, AOC1,
H2BC6, ALDH3B2, H2BC12L, LTBP3, SEC61A2, C11ORF48

Set: SYK DEPLETION HUMAN GSE16200 SAMPLE 2857
